Organism: Homo sapiens
Source: Enrichr library RNAseq Automatic GEO Signatures Human
Set type: genes differentially expressed between conditions of a GEO RNA-seq study

Up-regulated or higher (250):
ABCA12, AC002310.11, ACMSD, ACTA1, AEN, AF165138.7, AGPAT5, AKT1S1, ALG14, ALYREF, AMDHD2, AP5Z1, ARID5B, ARPC5L, ASB6, ASCC3, ASF1B, ATF7IP, ATP5F1D, ATP6V0C, ATP6V0D1, AURKAIP1, B3GALNT2, BAX, BBC3,
BBS5, BLOC1S2, BP-21264C1.1, BRMS1, BTG2, BUD31, C8orf44, CASZ1, CCDC137, CCNG1, CCP110, CDKAL1, CDKN1A, CDT1, CEMP1, CEND1, CEP85L, CFL1P1, CHEK1, CIDECP1, CNTNAP5, COASY, COL28A1, CSNK1G1, CTD-2245F17.3,
CTSA, DDB2, DDT, DDX28, DDX39A, DDX49, DIP2C-AS1, DNAH17, DNAJA3, DNAJB12, DYNLT2, EEF1A1P31, EEF1DP3, EIF5A, ELOC, EMC3, EPN1, ERICH1, EXOSC4, FAHD1, FAM27E3, FAS, FBXO22, FCAMR, FDXR,
FEN1, FER1L6, FLAD1, FRAT1, GABARAP, GAD1, GADD45A, GATC, GET4, GFUS, GLMP, GNPTG, GPATCH3, GPR87, GPS2, GRHL3, H1-2, H2AC19, H2AC6, H2AZ1, H2BC11, H2BC12, H2BC20P, H2BC5, H2BC8,
H4C16, H4C5, H4C8, H4C9, HEATR5A, HELLS, HES6, HTRA2, HTT, IER5, IGF2BP3, INO80, INPP5D, KLHL41, KNTC1, LAMTOR1, LIG1, LLFOS-48D6.2, LONP1, LRIF1, LSM4, MAD2L1BP, MAT2A, MCM2, MCM6,
MCM7, MDM2, MED24, MED26, MED9, MGA, MPZ, MRPL12, MRPL34, MRPL49, MRPS34, MTA2, MTRF1L, MYBL1, NAA60, NCLN, NCR3LG1, NEFL, NEFM, NHLH2, NOC2L, NOSIP, NR1D1, ORC1, PCDH19,
PCDH8, PCNA, PDZRN4, PHF23, PHLDA3, POLH, PPAN, PPM1D, PPP1R15A, RAMAC, RBL1, RBM14, RBM42, REXO1, RFC3, RFX7, RHOBTB1, RNASEH1, RP11-12A20.4, RP11-12A20.6, RP11-255H23.2, RP11-512M8.5, RP11-611O2.3, RP11-65B7.2, RPS19,
RPS19BP1, RPS27L, RPS6KB2, SATB2, SBF2, SCRIB, SERPINC1, SERTM2, SETX, SGTA, SLC25A13, SLC38A12, SNF8, SNRPA, SNRPC, SNX1, SPACA6, SPATA1, SPATA18, STUB1, SUPT6H, SUPV3L1, SYMPK, TFPT, THOP1,
TIGAR, TIMM21, TIMM22, TMC3, TMEM208, TMEM79, TNFRSF10C, TNFRSF10D, TPGS1, TPH2, TRIAP1, TRMT61A, TSC22D1, TUBB2A, TUSC2, TYMS, UBE2M, UBXN8, UTP3, VPS25, VPS33B, WDR24, WDR74, YOD1, ZFC3H1,
ZFYVE26, ZNF234, ZNF254, ZNF274, ZNF292, ZNF35, ZNF367, ZNF37A, ZNF408, ZNF432, ZNF528, ZNF554, ZNF555, ZNF556, ZNF57, ZNF606, ZNF646, ZNF654, ZNF66, ZNF668, ZNF726, ZNF77, ZNF830, ZNRD2, ZSCAN12P1

Down-regulated or lower (250):
ACAP2, AGO1, AK7, AMT, ANP32E, AP000275.65, APPL1, ARF3, ARK2N, ARL10, ARL5A, ASB13, BBS2, BNIP3L, BPNT2, BRPF3, BTBD1, BTRC, CASTOR3P, CBFB, CCDC126, CCDC149, CCDC191, CCNY, CDON,
CDPF1, CDYL2, CELSR2, CENPS, CEP192, CEP20, CEP57, CFAP263, CFAP91, CFAP97, CMTM4, CNNM4, COMMD3, COPS7A, COQ7, CREB1, CRYL1, CTC1, CTD-2369P2.12, CUL5, CUTC, CUX1, CYLD, DCAF7, DENND11,
DENND4C, DESI2, DNAJC27, DNAL1, DPH6, DPY19L4, DROSHA, DSTYK, DYNC2H1, DYNC2LI1, EARS2, EFCAB14, EIF4E3, ELMOD2, EMC2, ERCC2, ERI3, FAABTP, FAF2, FAM161B, FAM234B, FAM8A1, FAN1, FBXL3, FBXO21,
FBXO48, FHIP2A, FKTN, FOXN3, GATAD1, GEMIN5, GK5, GNB5, GNG10, GOLM2, GSAP, GTF2H5, GTF2I, HACE1, HEATR6, HGSNAT, HIPK1, HIPK2, HIPK3, HMG20A, HMGB1, HMGB2, HP1BP3, IDH3A, IFT172,
IFT27, IFT88, INTS10, IVD, JHY, KATNIP, KCTD2, KDM1A, KDM7A, KIAA0513, KIAA1143, KIAA1549, KLHDC9, KLHL27, KLHL36, LARP1B, LINC02210, LMLN, LNPEP, LRIG1, LRRC28, LRRC37BP1, LRRC58, MAPK9, MATCAP2,
MBTPS1, MCM9, MECP2, MFAP3L, MKLN1, MLF1, MMGT1, MTA3, MTMR10, MTMR4, NAE1, NFS1, NPHP1, NUDT21, ORC2, PAFAH1B2, PCBD2, PCCB, PDP2, PEX11B, PGAP3, PHF20, PIGX, PITPNA, PITPNC1,
POMGNT2, PPP2R5C, PPP6C, PRKAR2A, PRRC1, PTGR3, PURA, R3HDM2, RAB22A, RAB28, RAB36, RAB40B, RALGPS2, RBM18, RCOR1, REEP5, RHBDD1, RHNO1, RIMOC1, RNF170, RNF20, RNF216, RPGRIP1L, RSAD1, RSBN1,
RWDD2A, S100PBP, SAP30L, SCMH1, SEMA4F, SETD3, SGPL1, SLC22A5, SLC30A5, SLC41A1, SLC5A3, SLC7A1, SMAD4, SMIM13, SNX12, SOCS6, SOCS7, SPAST, SPATA6, SPEF2, SPICE1, SPIDR, SPIRE1, SRI, SSBP3,
ST6GALNAC6, STAM2, STAT5B, STRIP1, STYX, SUDS3, TAF15, TANGO6, TBL1XR1, TCP11L1, TMED10, TMEM109, TMEM143, TMEM237, TMEM245, TMEM248, TMEM50B, TMEM67, TMPPE, TRIM13, TSTD2, TUBGCP4, TXNDC5, TYSND1, UBE2D4,
UBE4A, UBN2, UBR7, UBXN7, UHMK1, ULK2, VKORC1L1, VMA22, VPS36, VTI1B, WDR35, XPO5, XPO7, YPEL5, ZBTB39, ZCRB1, ZDHHC4, ZFP90, ZMYM3, ZNF32, ZNF326, ZNF396, ZNF619, ZNF624, ZNF652

Gene list: Hour Adenoviruses Chaperone Asf1B GSE86611 1
Study: GSE86611
